Organism: Homo sapiens
Source: Harmonizome dataset LINCS L1000 CMAP Signatures of Differentially Expressed Genes for Small Molecules
Set type: small molecule perturbation
Association: gene-small molecule associations by differential expression of gene following small molecule perturbation
Measurement: gene expression by L1000 assay

Increased expression (26):
- SC5D (sterol-C5-desaturase)
- CYP51A1 (cytochrome P450 family 51 subfamily A member 1)
- MSMO1 (methylsterol monooxygenase 1)
- SOX2 (SRY-box transcription factor 2)
- DHCR24 (24-dehydrocholesterol reductase)
- ADIPOQ (adiponectin, C1Q and collagen domain containing)
- DHCR7 (7-dehydrocholesterol reductase)
- LDLR (low density lipoprotein receptor)
- TFPI (tissue factor pathway inhibitor)
- VCAN (versican)
- ABLIM1 (actin binding LIM protein 1)
- INSIG1 (insulin induced gene 1)
- IDI1 (isopentenyl-diphosphate delta isomerase 1)
- LPL (lipoprotein lipase)
- HMGCS1 (3-hydroxy-3-methylglutaryl-CoA synthase 1)
- SQLE (squalene epoxidase)
- CD36 (CD36 molecule (CD36 blood group))
- HMGCR (3-hydroxy-3-methylglutaryl-CoA reductase)
- NSDHL (NAD(P) dependent 3-beta-hydroxysteroid dehydrogenase NSDHL)
- FADS1 (fatty acid desaturase 1)
- THBS2 (thrombospondin 2)
- SCD (stearoyl-CoA desaturase)
- NIBAN1 (niban apoptosis regulator 1)
- EBP (EBP cholestenol delta-isomerase)
- 1060P11.3
- NQO2 (N-ribosyldihydronicotinamide:quinone dehydrogenase 2)

Decreased expression (5):
CLCA1, HLA-DQA1, OLFM4, POLG2, SIK1

Set: BRD-K05181463_-666_HT29_6.0_h_10.0_um
